Organism: Homo sapiens
Source: Enrichr library LINCS L1000 Chem Pert
Set type: genes differentially expressed after treatment with a drug or compound
Resource: https://clue.io/

Up-regulated or higher (127):
- AAGAB (alpha and gamma adaptin binding protein)
- ABHD2 (abhydrolase domain containing 2, acylglycerol lipase)
- ACAA2 (acetyl-CoA acyltransferase 2)
- ACTL7A (actin like 7A)
- ADAM17 (ADAM metallopeptidase domain 17)
- ADARB1 (adenosine deaminase RNA specific B1)
- ADCYAP1 (adenylate cyclase activating polypeptide 1)
- ADIPOR1 (adiponectin receptor 1)
- ADM (adrenomedullin)
- AGK (acylglycerol kinase)
- ANKRD12 (ankyrin repeat domain 12)
- APBA1 (amyloid beta precursor protein binding family A member 1)
- APBB2 (amyloid beta precursor protein binding family B member 2)
- APIP (APAF1 interacting protein)
- AQP1 (aquaporin 1 (Colton blood group))
- ARFGAP1 (ARF GTPase activating protein 1)
- ARHGDIA (Rho GDP dissociation inhibitor alpha)
- ARIH1 (ariadne RBR E3 ubiquitin protein ligase 1)
- ARL4C (ARF like GTPase 4C)
- ASRGL1 (asparaginase and isoaspartyl peptidase 1)
- ATAD2 (ATPase family AAA domain containing 2)
- ATP6V0E1 (ATPase H+ transporting V0 subunit e1)
- ATXN2L (ataxin 2 like)
- AURKA (aurora kinase A)
- BHMT2 (betaine--homocysteine S-methyltransferase 2)
- BMP10 (bone morphogenetic protein 10)
- BNC2 (basonuclin zinc finger protein 2)
- BRD3OS (BRD3 opposite strand)
- C10orf95 (chromosome 10 open reading frame 95)
- C1orf35 (chromosome 1 open reading frame 35)
- C1QA (complement C1q A chain)
- C1QB (complement C1q B chain)
- C9ORF38
- CA14 (carbonic anhydrase 14)
- CA5BP1 (carbonic anhydrase 5B pseudogene 1)
- CACNA1D (calcium voltage-gated channel subunit alpha1 D)
- CALM1 (calmodulin 1)
- CAPN6 (calpain 6)
- CARMIL1 (capping protein regulator and myosin 1 linker 1)
- CBLL1 (Cbl proto-oncogene like 1)
- CCND2 (cyclin D2)
- CCT6A (chaperonin containing TCP1 subunit 6A)
- CD58 (CD58 molecule)
- CD86 (CD86 molecule)
- CDK13 (cyclin dependent kinase 13)
- CDK5R1 (cyclin dependent kinase 5 regulatory subunit 1)
- CDKN2A (cyclin dependent kinase inhibitor 2A)
- CDO1 (cysteine dioxygenase type 1)
- CDYL (chromodomain Y like)
- CEP85 (centrosomal protein 85)
- CFH (complement factor H)
- CHMP6 (charged multivesicular body protein 6)
- CHST4 (carbohydrate sulfotransferase 4)
- CIB2 (calcium and integrin binding family member 2)
- CLDN15 (claudin 15)
- CLSTN1 (calsyntenin 1)
- CMPK1 (cytidine/uridine monophosphate kinase 1)
- COPA (coat protein complex I subunit alpha)
- COPZ1 (coat protein complex I subunit zeta 1)
- CPN2 (carboxypeptidase N subunit 2)
- CPNE3 (copine 3)
- CREBL2 (cAMP responsive element binding protein like 2)
- CRIM1 (cysteine rich transmembrane BMP regulator 1)
- CTAGE11P (CTAGE family member 11, pseudogene)
- CTF1 (cardiotrophin 1)
- CTSS (cathepsin S)
- DDX27 (DEAD-box helicase 27)
- DHRS12 (dehydrogenase/reductase 12)
- DICER1 (dicer 1, ribonuclease III)
- DLGAP4 (DLG associated protein 4)
- DNAJC7 (DnaJ heat shock protein family (Hsp40) member C7)
- DPM2 (dolichyl-phosphate mannosyltransferase subunit 2, regulatory)
- DRD1 (dopamine receptor D1)
- EDA (ectodysplasin A)
- EMG1 (EMG1 N1-specific pseudouridine methyltransferase)
- EPHA3 (EPH receptor A3)
- EPOR (erythropoietin receptor)
- ETF1 (eukaryotic translation termination factor 1)
- F7 (coagulation factor VII)
- FBL (fibrillarin rRNA 2'-O-methyltransferase)
- FBXO24 (F-box protein 24)
- FCER1G (Fc epsilon receptor Ig)
- FOXJ2 (forkhead box J2)
- FOXO3 (forkhead box O3)
- GHR (growth hormone receptor)
- GK (glycerol kinase)
- GSTA4 (glutathione S-transferase alpha 4)
- GTSE1 (G2 and S-phase expressed 1)
- GUCY1B1 (guanylate cyclase 1 soluble subunit beta 1)
- HMCES (5-hydroxymethylcytosine binding, ES cell specific)
- HPRT1 (hypoxanthine phosphoribosyltransferase 1)
- HRH4 (histamine receptor H4)
- HSPH1 (heat shock protein family H (Hsp110) member 1)
- IQGAP1 (IQ motif containing GTPase activating protein 1)
- KDM5A (lysine demethylase 5A)
- LAP3 (leucine aminopeptidase 3)
- LSM14A (LSM14A mRNA processing body assembly factor)
- MAP3K4 (mitogen-activated protein kinase kinase kinase 4)
- MBOAT7 (membrane bound acylglycerophosphatidylinositol O-acyltransferase MBOAT7)
- MELK (maternal embryonic leucine zipper kinase)
- MIF (macrophage migration inhibitory factor)
- MINDY1 (MINDY lysine 48 deubiquitinase 1)
- MTF2 (metal response element binding transcription factor 2)
- NFIL3 (nuclear factor, interleukin 3 regulated)
- NFKB2 (nuclear factor kappa B subunit 2)
- NOL3 (nucleolar protein 3)
- NPY (neuropeptide Y)
- NR0B1 (nuclear receptor subfamily 0 group B member 1)
- NR0B2 (nuclear receptor subfamily 0 group B member 2)
- PIK3R3 (phosphoinositide-3-kinase regulatory subunit 3)
- PLEKHM1 (pleckstrin homology and RUN domain containing M1)
- PROS1 (protein S)
- RASGRF1 (Ras protein specific guanine nucleotide releasing factor 1)
- SCP2 (sterol carrier protein 2)
- SERPINA6 (serpin family A member 6)
- SLC14A2 (solute carrier family 14 member 2)
- SLC5A6 (solute carrier family 5 member 6)
- TAF7L (TATA-box binding protein associated factor 7 like)
- TCP10L3 (t-complex 10 like 3 (pseudogene))
- TOR1A (torsin family 1 member A)
- UGGT1 (UDP-glucose glycoprotein glucosyltransferase 1)
- WHRN (whirlin)
- ZNF586 (zinc finger protein 586)
- ZNF813 (zinc finger protein 813)
- ZNF816 (zinc finger protein 816)
- ZNF862 (zinc finger protein 862)
- ZNF91 (zinc finger protein 91)

Down-regulated or lower (162):
AASDHPPT ABCE1 ABI2 ABL2 ACSL5 ACTR5 ADGRE3 ADGRE5 ADSL AGER AICDA AKR1C1 AKT1 ALX3 AMD1 ANAPC5 APOBEC3G APPBP2 ARHGAP32 ARHGAP33 ASGR2 ATP2A3 ATP6V1D ATP8B2 ATRX
ATXN1 BAZ2A BCLAF1 BHLHE40 BICD2 BIRC3 BMP4 BPHL BRF2 C11orf24 CA4 CACYBP CAD CALCA CALU CALY CAMK2G CCDC170 CCNP CCNT2 CCR1 CDC42BPA CDKN2D CFLAR CHRNA4
CILP CLCA1 CLEC7A CLINT1 CLOCK COA1 COCH COL16A1 COL1A1 CRISP3 CRK CRYZ CTNND1 CUL9 CYTH2 DAB1 DBP DEFB1 DMC1 DOCK9 DUSP4 ECPAS EED EIF5A ELAC2
EPS8L3 FAM149B1 FAM162A FBLN1 FBXO9 FBXW4 FGA FRMPD4 G6PC2 GABRR2 GAPDH GAPVD1 GFPT1 GJA5 GK2 GPR137 GPRASP1 GYG2 HAX1 HBB HDAC6 HFE HNRNPA3 HSD17B11 HTR2C
HTR3A ID3 ID4 IER3IP1 IFNA14 IFNW1 IGF2R IGFBP1 IL12A ILK KAZALD1 KCNA6 KCND3 KCNJ12 KDM4A KHDC4 KIAA0319L KIF1C KIF20B KIR3DL1 KRAS METRN METTL4 MFNG MOG
MPP3 MTFR1 NAV2 NOC2L NOX4 NPR2 NR3C1 NR3C2 NRIP3 NUP43 OR7C1 OXA1L PARD3 PGRMC1 PIGB POP4 PPID PPP1R13B PPP2R5D PTPN13 QKI RADX RPAP1 RPL39L RUVBL1
SEC22B STAMBP TCF12 TEX264 TIMP3 TMED5 TOP2A TSSK2 ULK2 VAT1 VPS72 YRDC

Gene list: CPC015 NPC 24H-scriptaid-10.0
